Organism: Homo sapiens
Source: Harmonizome dataset Carcinogenome Chemical Perturbation Carcinogenicity Signatures
Set type: small molecule perturbation
Association: gene-small molecule perturbation associations by differential expression of gene following small molecule perturbation
Measurement: gene expression by L1000 assay

Increased expression (45):
- C2CD2 (C2 calcium dependent domain containing 2)
- RXYLT1 (ribitol xylosyltransferase 1)
- CHN1 (chimerin 1)
- PNKP (polynucleotide kinase 3'-phosphatase)
- TIAM1 (TIAM Rac1 associated GEF 1)
- E2F2 (E2F transcription factor 2)
- MAMLD1 (mastermind like domain containing 1)
- CYCS (cytochrome c, somatic)
- CLPX (caseinolytic mitochondrial matrix peptidase chaperone subunit X)
- ANO1 (anoctamin 1)
- INPP4B (inositol polyphosphate-4-phosphatase type II B)
- SNAP25 (synaptosome associated protein 25)
- BACE2 (beta-secretase 2)
- ATP11B (ATPase phospholipid transporting 11B (putative))
- CBR3 (carbonyl reductase 3)
- HOXA10 (homeobox A10)
- MAP7 (microtubule associated protein 7)
- PFKL (phosphofructokinase, liver type)
- DNAJB2 (DnaJ heat shock protein family (Hsp40) member B2)
- HSPA1A (heat shock protein family A (Hsp70) member 1A)
- SMARCD2 (SWI/SNF related BAF chromatin remodeling complex subunit D2)
- STK10 (serine/threonine kinase 10)
- IQGAP1 (IQ motif containing GTPase activating protein 1)
- PPIC (peptidylprolyl isomerase C)
- NOSIP (nitric oxide synthase interacting protein)
- ABHD6 (abhydrolase domain containing 6, acylglycerol lipase)
- GSTZ1 (glutathione S-transferase zeta 1)
- MRPL12 (mitochondrial ribosomal protein L12)
- LOC122526780 (uncharacterized LOC122526780)
- GATA3 (GATA binding protein 3)
- JADE2 (jade family PHD finger 2)
- CXCL2 (C-X-C motif chemokine ligand 2)
- ALG8 (ALG8 alpha-1,3-glucosyltransferase)
- EPHA3 (EPH receptor A3)
- HLA-DRA (major histocompatibility complex, class II, DR alpha)
- SIRPG (signal regulatory protein gamma)
- ZAP70 (zeta chain of T cell receptor associated protein kinase 70)
- CCND1 (cyclin D1)
- EVL (Enah/Vasp-like)
- PRKCH (protein kinase C eta)
- YJU2B (YJU2 splicing factor homolog B)
- BCL7B (BAF chromatin remodeling complex subunit BCL7B)
- RPS6KA1 (ribosomal protein S6 kinase A1)
- PCMT1 (protein-L-isoaspartate (D-aspartate) O-methyltransferase)
- LRPAP1 (LDL receptor related protein associated protein 1)

Decreased expression (34):
GNAS, CCNB2, HAT1, TLCD3A, PEG10, HERPUD1, PPP2R5E, RAI14, MAP4K4, TLR4, EGF, SUPV3L1, CDC20, DNM1L, NT5DC2, ST6GALNAC2, HYOU1, DNAJB6, CASP7, FABP5, NGRN, TCEAL4, RRP12, PCK2, KIF13A,
ALDH7A1, ZNF586, SESN1, CDKN1B, ZFP36, UBQLN2, SCTR, LDHD, PCNA

Set: CRCGN009_HEPG2_24H:P01
sorbic-acid 39.8 um perturbation at 24 h in HEPG2 (Carcinogenome)
